Organism: Homo sapiens
Source: Harmonizome dataset NIBR DRUG-seq U2OS MoA Box Gene Expression Profiles
Set type: drug perturbation
Association: gene-drug perturbation associations by differential expression of gene following drug perturbation
Measurement: gene expression by RNA-seq

Increased expression (77):
IGFBP6 RNF187 DHRS3 NPC2 APOBEC3B RPS16 ELF3 RPS17 RPS11 UQCR11 RPS12 RPL35 RPL27A RPS28 SNX8 RPS29 ATP5MC1 UBA52 RPS5 RPS21 ZNF90 LSM7 RPL18 KRT81 UXT
RPS24 RPS23 RPL23 TMEM258 RPL34 LAMTOR2 MYL6 COX7C TIMP1 RRM2 RPS27A POLR2L UQCRQ FAU UPP1 EFHD2 RPS4X PFDN5 RTCB RPS3 LDHB STMN1 RPL39 EIF3L BEST1
KRT18 SNRPA RPS15 RPL6 RPL28 ECI1 ALOX5AP PRDX1 RPL31 RPS27L UBB KLK6 RPL19 SERPINB6 MDK CCT6A CLTA RPLP2 LAMTOR4 RPS9 CDC42 NDUFA11 RPS13 UQCR10 RPL15
RPL13A ARL8A

Decreased expression (53):
DNAJB2, THY1, TUBB6, OAF, CDPF1, LAYN, SMPD1, LRRC8A, SYNGAP1, PSMD3, REXO2, FSCN1, GADD45A, MEIS3, TXNRD2, SIK2, ACTG1, VGF, NRSN2, CISD2, B4GALT7, SHISA4, BCL9L, SGTA, ARHGDIA,
INO80B, CAV1, SPATA2L, HMGA2, PTPN23, FBXL12, HYAL3, DDAH2, TPST2, FLII, SURF4, TSPAN5, MAPK9, BMP4, SERPINH1, C1orf21, DKK3, MCAM, MAPK8IP3, LOXL1, STK40, COL4A2, TMED9, TLCD3A, JOSD1,
PDXK, ST6GALNAC4, TAGLN

Gene set: AB-32-WM54_10uM
Dose=10uM, Tretinoin, Retinoid RORbeta Ligands targeting RARA, RORB, RXRG (Novartis, 444795)
Link: https://pubchem.ncbi.nlm.nih.gov/compound/444795
